# PAN2

Organism: Homo sapiens
Source: CM4AI KOLF21J CRISPRi Gene Perturbation Atlas, Harmonizome

Up-regulated genes (223):
NOL11 RGPD3 LST1 FOXP3 DDN FLT1 SPNS3 MPIG6B NAT16 PTGDR GALNT11 SULT6B1 OTUD6A MYBPC1 NLRP9 GOLGA6B GCNT3 MYO1A TOX2 BNIP5 OLIG2 SIGLEC15 MSX2 PGRMC1 MRLN
GFRA3 TBX15 F7 LRRC74A ARL13A MCF2L PMP2 ZAR1 ITPRIPL1 TAF15 ARID1A LOC124900192 GMCL2 ERCC6 MOBP EIF2B1 OVCH1 FOXD1 NRGN OR1B1 LEMD3 RNF19A LSM11 CEP295NL DNAI7
PCDH9 NFAM1 SPAG8 DEFB104A WFDC11 SMIM32 ALPG PPP2CA NCBP2L SCNN1D RIMKLB TGFB3 ELSPBP1 PSCA CSTL1 SMIM15 HSP90AA1 SLC7A9 AQP6 COL15A1 DHFR AOAH GBP4 EXOC3L4 GIN1
EGF NUDT18 PNMA1 ORM2 SCAF8 KIAA1755 FAM153A TMEM150A PCDHAC2 SHISA3 CASQ1 EVPLL ATOH1 FGFBP1 SLC11A1 C1orf105 DPCD SORCS3 H2BW2 NLRP8 GPD1 GNGT2 KCNA1 ZZEF1 C1orf162
CLCNKA IGFN1 TAS2R5 C6orf89 CXCR5 CLEC3A LRTM3 FAM9B TRADD CX3CL1 STARD5 VSIG10L2 PAX6 SPMIP9 TFCP2L1 TMPRSS7 MPO GREP1 GSTT2 BIRC3 FRK PPDPFL AMER3 BBOX1 CSTA
EBF2 GPR52 RSAD2 NR2F2 KLHL22 CXCL13 ADGRG1 HNF4A PREB CEP104 GPBP1 UPF1 SSR2 GARIN1A MMP15 ADAM21 PFAS GHRH SYNGR4 PPP2R3B A1CF HHEX SPATA32 MS4A15 GPAT2
ROPN1 DBH PPP1R3A DUOX2 SLC51B KCNJ14 SHOX2 FRZB OSR2 VTCN1 ATOH7 CXorf65 CHADL CDADC1 EPHX4 GCM2 EIF4E2 RTL9 DBX2 SAE1 SERTM1 LCN15 CNGB3 PLPPR4 IGFL3
SLC26A9 IRAG2 MRPS22 ERVW-1 FLACC1 SLC22A6 CHRND LRG1 PRRC2A SEC11A OR52N2 WDR45B PCDHB13 MIIP METTL21C ARHGAP20 FANCD2OS LRRC15 RNF187 KIF27 BMP5 PTGDR2 CAMP USP26 KRT78
TAF9B SPACA3 APOBEC3H GPR162 ABCC5 HRH1 GUCY2F MAGEL2 SLIT2 ALX1 ZSCAN4 POTEE EMP1 CCDC195 C9orf50 MPP4 OR6J1 AMIGO1 NOTCH2NLR TEX13D VAX2 PRH1-TAS2R14 FAM151A
